Organism: Homo sapiens
Source: Harmonizome dataset CM4AI KOLF21J CRISPRi Gene Perturbation Atlas
Set type: gene perturbation
Association: gene-gene perturbation associations by differential expression of gene A following perturbation of gene B
Measurement: gene expression by RNA-seq

Increased expression (243):
GJA9, CDKN2B, LILRB3, SCNN1G, SLC30A2, SLC30A4, C19orf67, PECAM1, TRIM77, AVPR2, ABCG5, C8orf48, NRAP, HES3, RNF17, INHBC, SPOCK2, FGD2, SACK1A, GPR52, NXPH3, CD160, PRSS41, HGD, GMNC,
COPZ2, METTL21C, EYA4, ASCL3, AOC1, NKPD1, KCNK15, MMP12, PPP1R3A, SPNS3, FRMPD1, FGF6, EPHB3, IL18R1, LRRIQ4, LONRF2, SPINK14, LRRC63, MMP28, LGALS2, ATP1A4, LRRC14B, LOC105378220, ABCA4, CYP3A43,
LOC124906892, ODAD1, DDC, PCDHGA9, GBP6, GBP3, ZNF728, AVPR1B, ADGRG3, MGAT4D, KRT86, CFAP65, ASDURF, CPHXL2, SPEGNB, PRR20G, CPNE8-AS1, NHERF4, ODAPH, JAML, CCDC187, CALHM5, CLXN, SPACA9, KRT83,
TAF9B, NR1I3, C3orf80, TRIM60, IRF5, CCDC17, DMP1, SAXO1, NKX2-5, ACTL10, PVRIG, CXCL14, MYH15, PRR18, MYL10, OR52E5, LY6K, IMPG1, GATA4, OSTN, PABPC1L2B, TACR2, SBSN, CCR8, ERAS,
RAD21L1, PRM1, ADAM2, LAIR1, C11orf16, TREH, HUS1B, MAB21L1, CYS1, C2CD4A, RNASE13, LCN9, KCNA6, EXTL1, CST1, HSD17B13, GSTT2B, GRK7, ARR3, OR9A4, NOX1, PCDHGA3, APBB1IP, HCLS1, CRHBP,
TMEM31, NOBOX, MYLK2, ORM2, LY6G6D, NKX6-1, EFCAB12, CASQ1, FCRLB, SCNN1B, LYL1, IL1A, TEKT2, CHI3L1, KLK15, GOLGA8N, SAMD9, UTS2B, CFAP61, DRC7, POTEC, CLCA1, DCSTAMP, CD28, LIMS3,
DNAJC22, IER5L, FOSB, HS3ST6, RORC, KRT15, ANKRD7, KCNH3, NPPA, PTCRA, GFI1B, TMEM86A, APOL1, TMEM45B, APOL3, CCNO, TIGIT, CLEC7A, CES3, ELMOD1, P2RY8, GRID1, HAVCR2, LRRN3, KLK5,
DCLRE1B, FSTL1, SPTLC3, SERINC2, SPDYE12, ATP12A, FERMT2, MEGF6, TSLIG2, KLHL24, UVSSA, ARFGEF2, FUBP1, ECM1, CPLX1, BBS5, PSMB3, ERVFRD-1, PGPEP1, CHRNB2, MYL5, ZNF585A, SLC29A2, AEBP1, ZNF780A,
H2AC8, ITPRID2, ADA2, RAB39A, OR6A2, PCDHA1, SLC46A1, INKA1, VCPKMT, PPP4R4, MED14, DYRK1B, EDA, SMURF2, SIT1, ZMAT3, ZNF318, CENPO, TCAIM, LETM2, DPYSL2, KDM4D, LSM6, NMD3, ASRGL1,
HSPA14, TRIM9, FMNL2, DSP, ANKRD30BL, DVL2, ZNHIT1, VWCE, ARK2N, RSRC2, RFX1, MSH3, SLC26A11, CRIP3, ITLN2, SLC6A6, NRARP, ZNF606

Decreased expression (102):
- TFR2 (transferrin receptor 2)
- TMEM145 (transmembrane protein 145)
- NTNG2 (netrin G2)
- NUDT8 (nudix hydrolase 8)
- AHNAK2 (AHNAK nucleoprotein 2)
- ADRA2B (adrenoceptor alpha 2B)
- SULT1C4 (sulfotransferase family 1C member 4)
- ZNF319 (zinc finger protein 319)
- SLC22A7 (solute carrier family 22 member 7)
- GAD1 (glutamate decarboxylase 1)
- IDUA (alpha-L-iduronidase)
- FAM81B (family with sequence similarity 81 member B)
- PSD2 (pleckstrin and Sec7 domain containing 2)
- CORIN (corin, serine peptidase)
- IFITM10 (interferon induced transmembrane protein 10)
- SPDYE2B (speedy/RINGO cell cycle regulator family member E2B)
- NAT16 (N-acetyltransferase 16 (putative))
- GPRASP3 (G protein-coupled receptor associated sorting protein family member 3)
- GPR22 (G protein-coupled receptor 22)
- OPRM1 (opioid receptor mu 1)
- SPRR2F (small proline rich protein 2F)
- IFIT1B (interferon induced protein with tetratricopeptide repeats 1B)
- DLK1 (delta like non-canonical Notch ligand 1)
- GTSF1 (gametocyte specific factor 1)
- CD48 (CD48 molecule)
- THPO (thrombopoietin)
- SLC6A18 (solute carrier family 6 member 18)
- NR3C2 (nuclear receptor subfamily 3 group C member 2)
- ASB15 (ankyrin repeat and SOCS box containing 15)
- UCP3 (uncoupling protein 3)
- GDNF (glial cell derived neurotrophic factor)
- FGF16 (fibroblast growth factor 16)
- PAQR6 (progestin and adipoQ receptor family member 6)
- SDS (serine dehydratase)
- ADRA2A (adrenoceptor alpha 2A)
- RANBP3L (RAN binding protein 3 like)
- RHCE (Rh blood group CcEe antigens)
- NLRC3 (NLR family CARD domain containing 3)
- TMPPE (transmembrane protein with metallophosphoesterase domain)
- SHOX (SHOX homeobox)
- LRRC32 (leucine rich repeat containing 32)
- MED1 (mediator complex subunit 1)
- SBF2 (SET binding factor 2)
- PAOX (polyamine oxidase)
- FEM1C (fem-1 homolog C)
- ILRUN (inflammation and lipid regulator with UBA-like and NBR1-like domains)
- MAD2L1 (mitotic arrest deficient 2 like 1)
- EVI2B (ecotropic viral integration site 2B)
- TAC1 (tachykinin precursor 1)
- SMIM24 (small integral membrane protein 24)
- CCSAP (centriole, cilia and spindle associated protein)
- PLEKHA3 (pleckstrin homology domain containing A3)
- AHNAK (AHNAK nucleoprotein)
- CUBN (cubilin)
- PTBP1 (polypyrimidine tract binding protein 1)
- DDB2 (damage specific DNA binding protein 2)
- SNRPC (small nuclear ribonucleoprotein polypeptide C)
- SLC12A8 (solute carrier family 12 member 8)
- ASPG (asparaginase)
- TMC3 (transmembrane channel like 3)
- CLDN23 (claudin 23)
- PSD4 (pleckstrin and Sec7 domain containing 4)
- MROH7 (maestro heat like repeat family member 7)
- FCSK (fucose kinase)
- PRSS27 (serine protease 27)
- VSTM5 (V-set and transmembrane domain containing 5)
- CENPS (centromere protein S)
- ANKRD24 (ankyrin repeat domain 24)
- EDEM2 (ER degradation enhancing alpha-mannosidase like protein 2)
- MTMR9 (myotubularin related protein 9)
- FYRD1 (FYRN and FYRC domains INO80 complex interactor 1)
- CNNM3 (cyclin and CBS domain divalent metal cation transport mediator 3)
- KSR2 (kinase suppressor of ras 2)
- TONSL (tonsoku like, DNA repair protein)
- PLPPR5 (phospholipid phosphatase related 5)
- USHBP1 (USH1 protein network component harmonin binding protein 1)
- ZDHHC5 (zDHHC palmitoyltransferase 5)
- BCL2L1 (BCL2 like 1)
- SERTAD2 (SERTA domain containing 2)
- ATP7B (ATPase copper transporting beta)
- HAPLN1 (hyaluronan and proteoglycan link protein 1)
- SMARCD3 (SWI/SNF related BAF chromatin remodeling complex subunit D3)
- HPCA (hippocalcin)
- DHFR2 (dihydrofolate reductase 2)
- MRPS2 (mitochondrial ribosomal protein S2)
- CATSPERQ (catsper channel auxiliary subunit theta)
- GJA5 (gap junction protein alpha 5)
- SSRP1 (structure specific recognition protein 1)
- PITPNA (phosphatidylinositol transfer protein alpha)
- TNFRSF1B (TNF receptor superfamily member 1B)
- ZNF669 (zinc finger protein 669)
- RGPD8 (RANBP2 like and GRIP domain containing 8)
- PPM1L (protein phosphatase, Mg2+/Mn2+ dependent 1L)
- ENTPD4 (ectonucleoside triphosphate diphosphohydrolase 4)
- SCO2 (synthesis of cytochrome C oxidase 2)
- PXMP2 (peroxisomal membrane protein 2)
- TSLIG3C (tRNA splicing ligase complex subunit 3C)
- NXNL2 (nucleoredoxin like 2)
- DIP2C (DIP2 acetate--CoA ligase C (putative))
- LRRC37A3 (leucine rich repeat containing 37 member A3)
- ZNF142 (zinc finger protein 142)
- RPA3 (replication protein A3)

Set: HEXD
hexosaminidase D (NCBI Entrez Gene Database, 284004)
